CIPC
Homo sapiens, CM4AI KOLF21J CRISPRi Gene Perturbation Atlas, Harmonizome

Up-regulated genes (211):
ABCA8, ABI3, ADH6, AIRE, ANAPC15, ANKRD20A1, ANKRD30B, APIP, APOBR, ARAP2, ATG10, B3GAT2, C11orf96, C1QL2, C1QL4, C20orf173, C3orf80, CA11, CALML6, CCDC14, CCDC89, CCER2, CD300LG, CD8A, CDSN,
CLCA1, CLIC5, CMTM3, COG2, COMP, CPA3, CPB2, CPNE6, CREG2, CRYM, CST11, CTRC, CYBB, CYSLTR1, DEFA6, DEFB1, DERPC, DHFR2, DIRAS2, DNAAF1, DPEP2, DZIP3, EDRF1, EGR3, ELK1,
ELP4, EML6, EPHB3, ERVW-1, ETFB, FABP1, FAM221B, FBL, FGB, FMR1NB, FNDC9, FOXN4, GALNT13, GALNT15, GARIN5A, GARRE1, GCOM1, GK3, GLOD5, GPR33, GPRC5A, GRAPL, GRSF1, GYPB, H3-5,
HES7, HHLA2, HIC1, HLA-DQB2, HLA-DRB5, IBTK, IGIP, IL37, IQCF1, ITGAD, ITPKA, KCNA5, KCNK7, KHDC3L, KIAA1191, KIF27, KISS1, KLK12, KLK7, KLRF1, LACTBL1, LCN9, LOC122455342, LOC124903233, LST1,
LTB4R2, LTBP1, MAB21L3, MAGIX, MAP3K7CL, MATCAP2, MB, MCIDAS, MINDY4B, MLC1, MLN, MOS, MRS2, MS4A6A, MST1, MT1A, MVD, MYG1, MYH13, MYOZ2, NAA80, NACA2, NAGLU, NFKB1, NHS,
NKAPL, NLRC3, NMT2, NOX1, NR0B1, NTSR2, ODF1, OR10A2, OR11L1, OR51M1, OR52N1, OR6C70, PAGE2B, PAX2, PAX5, PCDH8, PDPR, PGR, PITX1, PLA2G1B, PLCD4, PLVAP, PNMA6F, POU1F1, PPP1R3G,
PRG2, PSRC1, PTBP3, PTP4A1, PTPRC, PTPRQ, RAD51AP2, RASSF8, REG1A, RGS21, RHAG, RNF113B, SAMD12, SCARA5, SH2D4B, SH2D7, SIGLEC11, SIRPB2, SLC17A3, SLC18A1, SLC22A25, SLC26A9, SLC36A2, SOHLH1, SPAG8,
SPATA46, SPINK1, SPINT3, SPNS2, SPTY2D1, STOML3, TANC1, TBX3, TEDC1, TFEC, THAP4, TMEM207, TMEM218, TMEM52B, TMPRSS11A, TNFSF13B, TPO, TRIM15, TRIM31, TRIM55, TRIM7, TSPAN32, TSPYL5, TTC23, TTC36,
TUBA3D, XPO1, XRCC1, ZAR1, ZC3H12D, ZKSCAN1, ZNF10, ZNF257, ZNF280A, ZNF726, ZPBP
